Set: Genes Down-Regulated In Expression In Mbnl1/2 KO MEFs Vs WT MEFs GSE60487
Species: Mus musculus
Database: Enrichr library HDSigDB Mouse 2021
Study: GSE60487
Set type: gene signatures collected for Huntington's disease research
Resource: https://www.hdinhd.org/

Genes (20):
Arf1 Cebpg Copa Cops8 Cttn Glt8d1 Higd1a Itgb1bp1 Map1lc3b Npc2 Plagl1 Prpf39 Rnf10 Rrp7a Sccpdh Tbrg1 Uba5 Ube2j1 Ube3a Zbed3
